# CRCGN016_MCF10A.TP53.M_24H:A07

Organism: Homo sapiens
Source: Harmonizome dataset Carcinogenome Chemical Perturbation Carcinogenicity Signatures
Set type: small molecule perturbation
Association: gene-small molecule perturbation associations by differential expression of gene following small molecule perturbation
Measurement: gene expression by L1000 assay

2,2',3,5',6-pentachloro-1,1'-biphenyl 98.12 um perturbation at 24 h in MCF10A.TP53.M (Carcinogenome)

Increased expression (9):
ST3GAL5, PPARG, TOMM34, BACE2, PIK3C2B, BAMBI, ACAA1, MELK, DYRK3

Decreased expression (6):
- CCNB1 (cyclin B1)
- MTERF3 (mitochondrial transcription termination factor 3)
- NPDC1 (neural proliferation, differentiation and control 1)
- THAP11 (THAP domain containing 11)
- HMGCR (3-hydroxy-3-methylglutaryl-CoA reductase)
- CHORDC1 (cysteine and histidine rich domain containing 1)
